# GSE239844 6 V 10 CRIZOTINIB HUMAN

Organism: Homo sapiens
Source: Enrichr library RummaGEO DrugPerturbations 2025
Set type: genes differentially expressed after treatment with a drug or compound
Resource: https://rummageo.com/

Up-regulated or higher (690):
AADACL4, AAR2, AASDHPPT, ABCD4, ABHD14B, ABL1, ABO, ACCS, ACP6, ACY3, ADA, ADAM10, ADAM17, ADAMTS10, ADAMTS13, ADCY8, ADGRL2, ADTRP, AGPAT1, AHCYL1, AK3, AK8, AKAP8L, AKT1S1, ALAD,
ALG2, AMOTL1, ANAPC2, ANGEL1, ANGPTL1, ANKRD1, AP1G2, AP4B1, APBA2, APMAP, ARHGEF28, ARL10, ARL14, ARL15, ARPC4-TTLL3, ARSA, ASB6, ASMTL, ASPNAT, ASS1, ATF6, ATF6B, ATL1, ATP10D, ATP6AP1,
ATP6AP2, ATXN7L3B, BACE1, BACE2, BBS1, BBX, BCL11A, BCL9, BCOR, BDH2, BDNF, BIRC2, BLCAP, BPIFA2, BRD2, BRD3, BRD3OS, BRK1, BTN3A1, BTN3A2, BTN3A3, BZW2, C1GALT1C1, C1orf115, C1orf198,
C1QTNF1, C1QTNF6, C8orf33, C8orf82, CABLES1, CACFD1, CAPN12, CAPN5, CARD8, CCDC146, CCDC80, CCSER1, CDKN2A, CFAP263, CFAP73, CFI, CIAO3, CIPC, CITED2, CITED4, CLASRP, CLEC1B, CLU, CMTM4, CNGA1,
COA5, COCH, COG8, COLEC10, COLGALT1, COLQ, CORO1B, CPSF1, CRAMP1, CRAT, CREB3L4, CREBRF, CRTAC1, CRTC1, CRYL1, CST4, CTF1, CTIF, CTSC, CTSF, CTSO, CTTNBP2NL, CUL5, CUL9, CUTA,
CYB561D2, CYB5D2, CYP2B6, CYRIB, DAPK2, DAXX, DCAF4, DCAF5, DCTD, DCTN5, DELE1, DEPP1, DGCR2, DHFR2, DHRS9, DIP2C, DISC1, DNAJA2, DNAJC4, DNASE2, DPF2, DPP7, DPYD, DTWD1, EAF1,
EDEM2, EDIL3, EEF1A2, EEF1D, EEF2, EFHD2, EFNA5, EGFL7, EHMT1, EIF3F, EIF3L, EIF3M, ELF2, ELOF1, EMSY, EMX1, ENAH, ERCC1, ERCC2, ERGIC3, ETFB, EXD2, EXT2, EYA3, FABP4,
FAM234A, FAM53C, FAN1, FARP2, FCF1, FCGR2A, FEM1B, FGF11, FKBP15, FMO4, FOXO1, FOXO4, FRAS1, FTO, FTSJ1, FUBP3, FUCA1, FUT9, GAA, GABARAP, GALNT12, GALNT2, GALT, GATA6, GBGT1,
GBP4, GDPD5, GGA1, GLB1, GLI4, GLYATL2, GNG7, GPATCH2L, GPC6, GPHN, GPR107, GPSM1, GRHPR, GRINA, GRN, GSDMC, GSTM3, GTF3C4, GTPBP1, GXYLT2, H1-2, H2AC11, H2AC19, H2AC6, H2BC21,
H3-3B, H3C13, H6PD, HADH, HDAC6, HDGFL2, HELZ2, HEXA, HLA-C, HLA-DMA, HLA-DRB3, HLA-E, HM13, HMG20A, HNRNPH2, HOXA2, HOXD4, HRK, HSD17B11, IER2, IFI16, IFT140, IGF1R, IGSF8, INPP4B,
IP6K2, IRF2, IRF2BPL, IRGQ, IRX3, IST1, ITGA5, ITM2B, JRK, KBTBD3, KCNF1, KCNG1, KCNMB4, KCTD21, KDM4A, KIAA0825, KIF12, KLHL24, KLHL9, KRABD1, KYAT3, LAMA5, LAMB1, LGALS9C, LHFPL5,
LMNB2, LMTK3, LOXL4, LRP10, LRP5, LRRC10B, LRSAM1, LZTR1, MACO1, MADD, MAF1, MAML3, MAN1B1, MAN2B2, MANBAL, MAP10, MAP9, MAPKBP1, MARCKS, MARK1, MAT2B, MAU2, MBTPS1, MCL1, MED12,
MED25, MEGF8, MEIS2, METRN, MEX3C, MGA, MGST2, MICAL3, MIDEAS, MMAB, MMP10, MOK, MRI1, MRPS2, MRPS25, MS4A8, MTAP, MTARC2, MTHFSD, MTIF3, MXD4, MYC, MYCBP2, MYLIP, MYRF,
N4BP2L2, NBPF3, NCOA4, NCSTN, NDUFV3, NEK9, NEU3, NFIA, NIPSNAP1, NISCH, NME3, NOB1, NOL4L, NOP53, NSMCE1, NUMB, NYAP2, OAF, OCEL1, ODF2L, OGT, OPLAH, OPN3, OSR2, OTUD5,
P3H1, PATZ1, PBXIP1, PCDH7, PCDHA4, PCGF3, PCNX1, PCSK6, PDGFD, PDK4, PDS5B, PEAK1, PEF1, PELI1, PER2, PEX11A, PIAS1, PIERCE1, PIGC, PIGG, PIK3R3, PITPNB, PITPNM1, PITX2, PLA2G15,
PLA2R1, PLAAT4, PLPP1, PLPP3, PLSCR1, PML, PNPLA6, POMT1, POU5F1B, PPA2, PPM1F, PPP1R14A, PPP1R26, PPP2R1A, PRCP, PRICKLE1, PRKCSH, PRKD2, PROM2, PRR15, PRRC2B, PRRG1, PSEN1, PSKH1, PSMB10,
PSMB8, PTGES, PTGIS, PTGR2, PTK2, PTP4A3, PTPN9, PTPRA, PTPRS, PUM1, RAB13, RAB26, RAB31, RAB33B, RAB4A, RABGAP1, RABGAP1L, RAC2, RAPGEF1, RASAL2, RBFOX2, RBM10, RBM18, RBM4, RBM43,
RBM4B, RBSN, RCAN1, RCAN2, RCC2, RERE, RGPD4, RIN3, RNF111, RNF13, RNF38, RPL10A, RPL13A, RPL15, RPL18, RPL21, RPL28, RPL32, RPL34, RPL36, RPL39, RPL8, RPL9, RPRM, RPS10,
RPS11, RPS13, RPS14, RPS17, RPS27, RPS27A, RPS8, RPS9, RRAGB, RSL24D1, RTL6, RTN3, SACK1H, SAMD15, SAMD4B, SCAF1, SCRN2, SDCBP, SEC14L1, SELENOW, SENP8, SERPINB9, SET, SETD5, SEZ6L2,
SIAE, SIAH1, SIDT1, SIK2, SIPA1L1, SIRAL2, SIX2, SLC22A4, SLC25A6, SLC27A1, SLC2A11, SLC35A5, SLC35E2B, SLC39A9, SLC46A3, SLC6A20, SLC6A9, SLPI, SMARCA2, SMIM14, SNAPC4, SNTB2, SNW1, SOCS5, SORD,
SOX13, SOX18, SOX2, SOX4, SP8, SPATA6L, SPIN3, SPON2, SPSB3, SRGAP2, SRSF8, SSBP3, ST14, ST6GALNAC4, ST6GALNAC5, STK4, SUSD6, SYAP1, SYNGAP1, SYNJ2BP, SZT2, TAF11, TAGLN, TBC1D13, TBC1D17,
TBC1D22A, TBX3, TCF25, TCTA, TDP2, TFAP2A, TFDP2, TGIF2, TH, TIGD2, TLCD5, TLL1, TMC4, TMCO1, TMED10, TMEM216, TMEM230, TMEM8B, TMTC2, TNF, TNFAIP2, TNFSF11, TNNI3, TOB2, TOM1,
TOPORS, TP53BP1, TPD52L1, TPM2, TRAF7, TRAP1, TRAPPC9, TRIM10, TRIM15, TRIM31, TRIM32, TRIM38, TRIM66, TRMT10B, TRUB2, TSC1, TSPAN15, TSPAN8, TSPYL4, TTC14, TTC17, TTC23, TTC9, TTF1, TTLL1,
TUBGCP6, TUG1, TUT1, TXK, TXNL4B, UACA, UBALD1, UBE2Q2, UBQLN2, UBXN1, UBXN4, UCK1, UCK2, UGCG, UNC93B1, UPF1, UPF3B, URM1, USP20, USP32, USP35, UTS2, VASH1, VASN, VGLL4,
VHL, VPS28, VPS51, VTI1B, VWA5A, WDR6, WDR83OS, WHRN, WNT7B, XRRA1, YBEY, YLPM1, YPEL2, YPEL5, ZBTB22, ZBTB26, ZBTB3, ZBTB33, ZBTB44, ZBTB5, ZBTB6, ZC3H3, ZC3H7B, ZCCHC7, ZDHHC12,
ZFAND6, ZFP14, ZFP3, ZFP36L1, ZFP90, ZFTRAF1, ZFX, ZFYVE26, ZIK1, ZKSCAN1, ZKSCAN2, ZMYM2, ZMYM3, ZNF146, ZNF181, ZNF214, ZNF22, ZNF223, ZNF225, ZNF229, ZNF250, ZNF280B, ZNF302, ZNF304, ZNF317,
ZNF34, ZNF354C, ZNF410, ZNF432, ZNF436, ZNF484, ZNF500, ZNF503, ZNF517, ZNF524, ZNF528, ZNF552, ZNF568, ZNF570, ZNF579, ZNF592, ZNF594, ZNF608, ZNF613, ZNF623, ZNF658, ZNF701, ZNF707, ZNF74, ZNF75A,
ZNF75D, ZNF765, ZNF766, ZNF780A, ZNF785, ZNF827, ZNF845, ZNF875, ZNF879, ZNF880, ZSCAN16, ZSCAN2, ZSCAN32, ZSWIM1, ZSWIM4

Down-regulated or lower (996):
AACS, ABCA3, ABCA4, ABCA8, ABCC6, ABR, ABTB2, ACACB, ACAD8, ACO1, ACOXL, ACSL5, ACVR1B, ACVR1C, ADAM9, ADAMTS1, ADAP1, ADCY6, ADGRB3, ADGRF5, ADGRG1, ADIPOR2, ADORA2B, ADRA1B, AHCYL2,
AIFM2, AKAP5, AKT3, ALDH1L2, ALDH2, ALG10B, ALKBH5, ALPK3, ALYREF, AMACR, ANKIB1, ANKRD40, ANO6, AOC2, AP1S2, API5, AREG, ARF3, ARHGAP19, ARHGAP25, ARHGAP44, ARHGDIB, ARHGEF10, ARHGEF40, ARL4A,
ARL6IP4, ARMC7, ARMCX2, ARMCX4, ARPC1B, ARSL, ARTN, AS3MT, ASB9, ASCC3, ASCL5, ASH2L, ASPH, ATG101, ATG16L1, ATG4A, ATN1, ATP11A, ATP5MF, ATP5MK, ATP6V0E2, ATP6V1B2, ATP6V1C1, ATXN7L3, AVL9,
AZIN1, B3GNT6, B3GNT8, B4GALT6, BAIAP2L1, BAIAP2L2, BCL7B, BEX4, BICDL1, BIN3, BLOC1S1, BMAL2, BNIP1, BNIP3, BNIP3L, BOD1, BRD9, BRINP3, BRIX1, BRME1, BRPF3, BSPRY, BTC, BTG3, BUB3,
BUD23, C1GALT1, C3orf52, C3orf80, C5orf22, C8orf48, C8orf58, CAAP1, CALD1, CAMK2N2, CAMTA2, CAPN6, CAPN8, CAPRIN2, CASD1, CAVIN3, CBX1, CBX3, CC2D1B, CCAR2, CCDC25, CCDC47, CCDC74B, CCDC91, CCM2,
CCNC, CCND2, CCP110, CCZ1B, CD302, CD63, CD70, CD9, CDC25B, CDC42EP3, CDCA7L, CDK17, CDK2AP1, CDKN2C, CDPF1, CDR2L, CEACAM6, CELF2, CELF4, CEP135, CEP72, CERCAM, CES1, CFAP20DC, CHAF1B,
CHCHD2, CHCHD3, CHD1L, CHGB, CHMP7, CHRDL1, CHST6, CHUK, CHURC1-FNTB, CISD2, CKB, CLDN1, CLDN10, CLEC12A, CLEC18C, CLIC2, CLIC6, CLN8, CLPTM1L, CLTB, CMAS, CMBL, CNIH1, CNKSR3, CNOT7,
CNTN1, CNTN6, CNTNAP1, COA1, COL14A1, COL4A5, COL8A1, COPS8, COPZ2, COQ3, COX11, COX6C, COX7A2, CPA6, CPEB1, CPLX1, CPQ, CR2, CREBL2, CRLS1, CS, CSF3R, CSPG5, CSRNP2, CTDNEP1,
CUEDC1, CUTC, CYFIP2, CYP7B1, CYRIA, CYTH3, DAAM2, DCBLD1, DCLK2, DCTN6, DDHD2, DDX23, DDX3Y, DDX51, DENND5A, DGKD, DHCR24, DHFR, DLC1, DLG5, DLL4, DMRT1, DNAH8, DNAJC21, DNAJC22,
DNPEP, DNTTIP1, DOCK9, DPP10, DPYSL2, DSCAM, DSPP, DTNA, DUS4L, DUSP7, DVL1, E2F6, EBF4, EDA2R, EDNRA, EFR3B, EFS, EGF, EGFR, EGLN1, EIF1AY, EIF4EBP1, EIF4G2, EIF5, ELAPOR1,
ELOC, ELP3, EMB, ENO1, ENO2, ENPP3, EPB41L3, EPB41L4B, EPB41L5, EPDR1, EPHA3, EPHA6, ERAP2, EREG, ERFE, ERGIC1, ERGIC2, ERI1, ERICH1, ERO1A, ERO1B, ETF1, ETV7, EVC, EXOC3,
EXOC5, F8, F8A2, F8A3, FAF1, FAM111A, FAM13C, FAM149A, FAM162A, FAM169A, FAM171A1, FAM177A1, FAM184A, FAM204A, FAM221A, FAM234B, FAM241B, FAM91A1, FASN, FASTK, FAXC, FBLN5, FBXL13, FBXL7, FBXO27,
FDFT1, FERMT2, FETUB, FEZF2, FGF12, FGF13, FGFBP1, FHIP2B, FIGNL2, FKBP3, FNDC4, FNDC5, FNTA, FOXJ1, FSBP, FSTL4, FXR2, G0S2, GALE, GALNT1, GALNT15, GARS1, GCG, GCH1, GCLC,
GCLM, GCNT4, GDF15, GDNF, GEMIN2, GET4, GHITM, GJB3, GJB5, GLO1, GLRB, GLRX3, GLS2, GLYATL1B, GMFB, GNA14, GNAL, GNB4, GNPDA1, GNPDA2, GNPNAT1, GOLGA7, GOLT1A, GOLT1B, GPAT4,
GPC3, GPR137C, GPR162, GPR180, GPRC5D, GRAP2, GRB10, GRB14, GRIN3B, GSDME, GSPT2, GSR, GTF2E2, GTF2H2C, GTF3C6, GUCA2A, GXYLT1, GYG2, H2AZ2, H3-3B, HACD1, HCN3, HDGFL3, HDX, HELT,
HEMK2, HENMT1, HGSNAT, HHIPL2, HID1, HIP1, HIRIP3, HLTF, HMGB2, HMGN5, HMSD, HNRNPC, HOPX, HOXC4, HPN, HPS3, HSD11B1, HSD17B12, HSD17B7, HSFX1, HSPA4L, HUNK, HUS1, HVCN1, HYI,
ICAM1, ICAM2, IDS, IFNLR1, IFRD1, IGDCC4, IKBIP, IKBKB, IKZF3, IL31RA, IMPA1, IMPDH1, INO80C, IPCEF1, IPO8, IRX2, ITGA9, ITPKA, IVL, JKAMP, JMJD6, JPH1, KAT2B, KBTBD11, KCNIP3,
KCNJ8, KCNK17, KCNQ5, KCTD8, KCTD9, KHDRBS3, KIAA0753, KIAA1549, KIF21A, KIF5B, KLC1, KLHL13, KLHL42, KMT5A, KRR1, KRT18, L2HGDH, LARGE2, LDHB, LDOC1, LEMD3, LGALS7B, LGI2, LHFPL1, LHFPL2,
LMBRD2, LMO3, LNPK, LNX1, LOC112694756, LONP1, LONRF1, LPAR6, LPCAT1, LPIN2, LRATD1, LRATD2, LRP12, LRP6, LRRC59, LRRC75A, LRRCC1, LRRFIP1, LSM1, LTBR, MACROH2A2, MAD1L1, MAFG, MAGEB6, MAGED4B,
MAGOHB, MALRD1, MAMLD1, MAP2K3, MAP2K4, MAPK13, MAPK9, MAPT, MARCHF6, MASTL, MAT1A, MBIP, MCPH1, MCRS1, MCTP1, MCTP2, MDH2, MDM2, MED10, MED21, MERTK, METAP1, METTL1, METTL24, MGAT5,
MGLL, MGST1, MICAL2, MICALL2, MICB, MICU3, MINDY4, MIS18A, MLF2, MLXIPL, MMAB, MMP1, MMP12, MMP16, MMP28, MNAT1, MNS1, MOCS1, MORC4, MPC1, MPP2, MPP3, MPRIP, MRM2, MRPL41,
MRPL51, MRPS23, MRPS30, MRPS35, MRPS7, MSH2, MSRA, MT1A, MTDH, MTFR1, MTMR12, MTMR9, MTUS1, MVK, MYEF2, MYH10, MYO10, MYO1G, MYO3A, MYOM2, MZT1, NALF1, NAMPT, NANOS3, NAP1L2,
NBPF4, NCAPD2, NCAPH2, NCEH1, NCKAP5L, NDRG2, NDUFA9, NDUFAF2, NDUFS4, NECAP1, NELL2, NES, NEXMIF, NFE2L3, NOTCH3, NOXO1, NPLOC4, NPNT, NPPC, NPR1, NPRL3, NRG1, NRK, NSD3, NSMCE2,
NSUN2, NSUN7, NT5C3B, NT5DC2, NT5E, NTAN1, NUDT1, NUDT15, NUP155, NUP58, NXPE3, OGFOD3, OGFRL1, ONECUT2, OSBPL10, OTULIN, OTULINL, OVOL3, OXCT1, P4HA2, PABPC4L, PACSIN3, PAG1, PAIP1, PANK3,
PAPOLA, PAQR3, PARD3, PARD3B, PAX2, PBX3, PCDHAC2, PCDHB16, PCDHB2, PCM1, PCNX4, PCOLCE, PCP4L1, PCYT2, PDAP1, PDCD6, PDPK1, PEG10, PEX5, PFDN1, PFKFB4, PFKM, PFKP, PGAM4, PGAP4,
PGK1, PGM1, PHAX, PHYH, PI4K2A, PIAS2, PIM2, PITPNM3, PLAAT1, PLAT, PLAU, PLCB4, PLCXD1, PLEKHA2, PLEKHA3, PLEKHA5, PLEKHG4, PLEKHG4B, PLLP, PLOD2, PLPBP, PLPP4, PLPPR1, PNMA2, PNMA8A,
POF1B, POGLUT3, POLDIP2, POLH, POLR2J, POM121C, POMK, PPFIBP1, PPHLN1, PPIA, PPM1H, PPP1CC, PPP1R14C, PPP1R16B, PPP2CA, PPP2CB, PPP2R2A, PRKCA, PRKCH, PRKCQ, PRKD3, PSG4, PSIP1, PSMA1, PSMA2,
PSMA6, PSMC6, PSMD10, PSMD2, PSMD9, PTGES3, PTK2B, PTPMT1, PTPN11, PTPN3, PTPRD, PXDC1, PYCARD, PYCR1, PYGL, PYGO1, PYROXD1, QNG1, R3HCC1, RAB21, RAB32, RAB34, RAB38, RAB42, RAB5C,
RAB7A, RAB9B, RABGGTB, RAD17, RAD21, RAD23B, RAET1E, RAI14, RAP1GAP2, RAP2A, RAPH1, RARRES2, RASGEF1A, RASSF8, RBBP7, RECQL, REEP2, RFFL, RGS17, RHNO1, RHOBTB2, RIMKLA, RIMKLB, RINT1, RNASEH2B,
RND2, RNF138, RNF144A, RNF19A, RNF227, RNF34, RORB, RPAP3, RPL26L1, RPRD1A, RPS26, RPS4Y1, RPS6KA2, RPS6KA6, RRAD, RRAGD, RRM2B, RTKN, RTRAF, RTTN, SARAF, SAV1, SCNN1B, SDC1, SDC2,
SEC14L4, SEC61G, SEL1L3, SEMA4F, SENP1, SEPTIN5, SEPTIN7, SERPINB8, SETD3, SFTPC, SFXN1, SGCB, SGCE, SGPP1, SGPP2, SH3BGRL, SHANK2, SHE, SHH, SHMT1, SHMT2, SIM2, SKA2, SLAIN1, SLC16A3,
SLC16A4, SLC1A1, SLC20A1, SLC22A17, SLC25A13, SLC25A21, SLC25A43, SLC34A2, SLC35B1, SLC35F3, SLC35G2, SLC39A14, SLC39A8, SLC40A1, SLC46A1, SLC48A1, SLC4A11, SLC6A14, SLC6A3, SLC71A2, SLCO1B3, SLF2, SLFN13, SLITRK2, SLURP1,
SMAGP, SMARCA1, SMC3, SMC4, SMIM15, SMIM19, SMN1, SMN2, SMURF2, SNF8, SNRNP27, SNX10, SOAT2, SOD3, SORBS3, SOX15, SPAG1, SPAG9, SPRING1, SPRYD7, SPTA1, SPTSSA, SRFBP1, SSH1, SSPN,
SSR3, STAC, STARD3NL, STEAP1B, STK17A, STK33, STOM, STOX1, SUB1, SUDS3, SUPT16H, SVIP, SYPL1, SYT1, SYT9, TACC1, TAF7, TAF9, TAGLN2, TARBP2, TARS1, TBC1D3K, TBC1D9B, TBK1, TCEA1,
TDRD10, TDRP, TENT4A, TENT5C, TFCP2L1, TFDP1, TGFA, TGFBR3, TGM4, TIAL1, TIMM23, TIMM23B, TIMM9, TIMP2, TLE4, TLK2, TM6SF1, TM7SF3, TMBIM6, TMCC3, TMED2, TMEM106C, TMEM170B, TMEM184A, TMEM200B,
TMEM209, TMEM237, TMEM248, TMEM35A, TMEM54, TMEM63B, TMEM64, TMEM74, TMSB15B, TMSB4Y, TMT1B, TMTC1, TMTC3, TMX1, TMX3, TNFRSF10A, TNFRSF10B, TNFRSF10C, TNFRSF1A, TNFSF13, TNFSF9, TNNT1, TNS1, TP53, TP73,
TPD52, TPD52L2, TPI1, TPM3, TRAPPC1, TRERF1, TRIM24, TRIM35, TRIM8, TRIM9, TRIO, TRMT2B, TRO, TRPC6, TSFM, TSHZ1, TSLP, TSPAN13, TSPEAR, TTI2, TUB, TUBGCP3, TUSC3, TWF1, TWIST2,
TXNDC17, TYRO3, TYSND1, UBA2, UBE2D4, UBE2V2, UBR7, UNC119B, USP1, USP39, USP44, USP5, USP9Y, UTY, VAPA, VDAC1, VDAC3, VDR, VEGFA, VEZF1, VEZT, VKORC1L1, VPS29, VPS37A, VWA2,
VXN, WBP11, WDR11, WDR37, WDR45B, WDR89, WNK1, WNT5A, WNT7A, WRN, WSB1, WSB2, XPO7, YARS1, YARS2, YBX2, YBX3, YEATS2, YKT6, YME1L1, YWHAE, ZBTB35, ZC3HAV1L, ZC3HC1, ZC4H2,
ZDHHC15, ZDHHC16, ZDHHC17, ZDHHC2, ZDHHC21, ZFY, ZGLP1, ZHX1, ZMAT1, ZNF219, ZNF268, ZNF385B, ZNF395, ZNF429, ZNF622, ZNF711, ZNF714, ZNF883, ZSCAN23, ZSCAN4, ZWINT

Study: GSE239844
